Organism: Homo sapiens
Source: Harmonizome dataset NIBR DRUG-seq U2OS MoA Box Gene Expression Profiles
Set type: drug perturbation
Association: gene-drug perturbation associations by differential expression of gene following drug perturbation
Measurement: gene expression by RNA-seq

Decreased expression (2):
- GABPB1 (GA binding protein transcription factor subunit beta 1)
- AQR (aquarius intron-binding spliceosomal factor)

Set: BD-66-TZ80_1uM
Dose=1uM, Bicalutamide, Androgen Receptor Antagonists targeting AR, CYP27A1 (Novartis, 2375)
Link: https://pubchem.ncbi.nlm.nih.gov/compound/2375
